Gene list: CB-88-LG34_0.1uM
Species: Homo sapiens
Database: Harmonizome dataset NIBR DRUG-seq U2OS MoA Box Gene Expression Profiles
Description: Dose=0.1uM, Bix-01294, EHMT1/2;DNA Methyltransferase (DNMT) Inhibitors;Histone-lysine N-methyltransferase, H3 lysine-9 specific 3 (EHMT2.  G9a) Inhibitors targeting EHMT2, EHMT1 (Novartis, 25150857)
Link: https://pubchem.ncbi.nlm.nih.gov/compound/25150857
Set type: drug perturbation
Association: gene-drug perturbation associations by differential expression of gene following drug perturbation
Measurement: gene expression by RNA-seq

Increased expression (33):
MRPL37, NONO, CCT7, TIMM44, APRT, DHRS2, PHPT1, HSD17B10, RPS15, WIPF2, BLVRB, IGFBP1, APEH, SELENOM, UBC, COX8A, ATP6V0B, MFAP2, AGTRAP, PAFAH1B3, LGALS1, MYL6B, KRT17, MORF4L1, LSM7,
VAPA, SEC61A1, EIF5AL1, CAVIN1, SNRPD2, RPS5, FAAP20, MICOS13

Decreased expression (16):
ACTG1, EIF3I, LMCD1, RPL6, TXNRD1, DECR2, TMEM184B, PRIM2, TOMM34, HNRNPDL, TXNDC5, LUC7L3, TARDBP, RPL3, SRI, SLC25A3
